# RBM48

Organism: Homo sapiens
Source: CM4AI KOLF21J CRISPRi Gene Perturbation Atlas, Harmonizome

Up-regulated genes (278):
ABCC3, ABCF3, ABRA, ACP2, ACRBP, ACSS1, AKR1C2, ALAS2, ALOX15, AMBP, ANKRD30BL, ANKRD33, ANTXR1, AOC1, APOBEC3H, ARMH2, ART1, ASCL3, ASTN1, ATF1, ATP6V0D2, AVP, AZIN2, B3GNT6, BAHCC1,
BNC1, BTBD1, BTBD17, BTNL9, C9orf152, CAPN11, CARD16, CARD9, CATIP, CATSPER3, CCDC38, CCL25, CCNT2, CCNYL1, CD200R1, CD300A, CD38, CD79B, CDKN2A, CEP126, CFAP141, CFAP206, CFAP73, CHTF8, CLEC18C,
CLEC4A, CLRN2, CMTM5, CPB2, CPLANE2, CRABP1, CRIP1, CRIP2, CSTL1, CTSW, CXCL1, CXCR2, CYP2B6, CYP2C9, CYP3A4, DDX4, DECR2, DENND6B, DIRAS3, DNAJC22, DPRX, DRC1, DUSP13B, ENPP6, EPX,
ERGIC3, ERVV-1, EVI2A, EXOSC7, F7, FAM111A, FAM222A, FAM3D, FGL2, FOXD1, FZD6, GABRD, GALNT5, GASK1B, GDA, GDI2, GLRA1, GLRA3, GLYCTK, GNG8, GNGT2, GOLGA6L4, GPAT3, GPATCH2, GRIA2,
GUCY1B1, H4C6, HAS2, HBA2, HCST, HENMT1, HES3, HIGD1B, HPCAL4, HRG, IGFL3, IL22RA1, IL4I1, IL5, ILF3, INSM1, ITGB3, IZUMO1, JAML, KRR1, KRTAP5-2, LAMP3, LATS1, LCT, LGSN,
LHX1, LOC124900192, LOC124904542, LRIT3, LRRC36, LTB, LY6G6C, LYRM7, MAEL, MAST3, MCRS1, MDM4, MED22, METTL25, MFAP4, MIOX, MKKS, MMP20, MMP3, MTMR11, MYZAP, NDRG1, NFAM1, NFE2, NKTR,
NKX6-1, NKX6-2, NLRP3, NOTCH2NLB, NPM2, NPNT, NTRK1, NTS, NUP58, OAZ1, OGFOD2, OIT3, OOSP1, OR4D9, OR51I2, OR52A5, OXCT2, PADI2, PAK2, PAX6, PCDHA5, PCDHB9, PIGZ, PLA2G10, PLAAT4,
PLEKHO1, PLIN5, PLSCR4, POLR3E, POU6F1, PP2D1, PPIH, PPP1R2B, PRR22, PRRT1B, PSTPIP1, PTGFR, PVRIG, QRFP, RASSF1, RBM46, RBP4, RNASEH2A, RNF213, RPS21, RSPH1, RSPH10B, RSPH4A, RUFY4, S100A14,
SAMD11, SCIMP, SEMA4D, SERPINA11, SERTM2, SFTPB, SGCG, SGPL1, SHD, SHTN1, SLC10A1, SLC22A16, SLC23A1, SLC2A2, SNED1, SNRNP25, SORBS1, SOST, SPAG7, SPATA2, SPEGNB, SPHK1, SPMIP11, SPOP, SPTBN5,
SRD5A2, SSRP1, ST18, SUCO, SYCP1, TAF3, TAS2R19, TAS2R31, TAS2R42, TBX10, TBXT, TCF21, TDG, TECPR1, TELO2, TESPA1, TFF3, THOP1, TMEM214, TMEM217, TMEM218, TMEM236, TMEM238L, TMEM273, TMEM40,
TMEM86A, TMOD1, TMUB1, TNFRSF18, TNFRSF25, TNFSF11, TOB2, TPO, TRAPPC14, TRIQK, TSHZ1, TTC29, TUSC2, TUT4, TXLNG, UBE2L5, UBL4A, UCP1, UPB1, UPK3B, VMA21, XKRX, YPEL2, ZNF182, ZNF37A,
ZNF490, ZNF529, ZNF70
